LJP005 HA1E 24H-PD-184352-10
Homo sapiens, Enrichr library LINCS L1000 Chem Pert

Set type: genes differentially expressed after treatment with a drug or compound
Resource: https://clue.io/

Up-regulated or higher (94):
HERC5, OAS2, HBB, EIF5A, COL3A1, IFI35, HERC6, PLAAT3, SLC38A1, S100P, TAP1, IRF9, SPAG4, MX1, FERMT2, BAMBI, IFI44L, PSAT1, DHRS2, ARG2, IFITM1, KLF5, SLC19A2, MUC1, NUDT4,
HACD1, RPS6KA2, IRF7, CNN1, STAT1, CRYAB, AMFR, UFM1, SAR1B, LPL, NEBL, GDF15, ACTC1, CD55, FOXO1, LCN2, ANXA3, BST2, IFI27, ICAM1, ACTA1, KRT7, PSAP, ATF3, MTHFD2,
SLC7A11, CCL4, B4GALT1, PLSCR1, RSAD2, SLC25A4, BLVRB, GPC1, TACSTD2, ID4, ASNS, L1CAM, TCIM, SIAH2, CTH, SULF1, CCPG1, WARS1, IFIT1, IFI6, TSC22D3, NEDD9, KIAA0753, ALDH6A1, CDKN1A,
SAT1, RELB, NUPR1, SORBS1, PCK2, SLC1A4, NAT1, CBS, TMOD1, OAS1, CFLAR, NFKBIA, EGF, PHYH, TPM1, PHGDH, OAS3, ISG15, OPTN

Down-regulated or lower (62):
- CRK (CRK proto-oncogene, adaptor protein)
- DPYSL2 (dihydropyrimidinase like 2)
- STEAP3 (STEAP3 metalloreductase)
- CHN1 (chimerin 1)
- NRP1 (neuropilin 1)
- CDC20 (cell division cycle 20)
- CRABP1 (cellular retinoic acid binding protein 1)
- TMEM158 (transmembrane protein 158)
- IGFBP6 (insulin like growth factor binding protein 6)
- F2RL1 (F2R like trypsin receptor 1)
- RGCC (regulator of cell cycle)
- MYBL1 (MYB proto-oncogene like 1)
- ENPP1 (ectonucleotide pyrophosphatase/phosphodiesterase 1)
- CD52 (CD52 molecule)
- TRIB2 (tribbles pseudokinase 2)
- OAT (ornithine aminotransferase)
- SMAD3 (SMAD family member 3)
- ADM (adrenomedullin)
- ASPH (aspartate beta-hydroxylase)
- EVI2A (ecotropic viral integration site 2A)
- TIAM1 (TIAM Rac1 associated GEF 1)
- GLRX (glutaredoxin)
- SERPINF1 (serpin family F member 1)
- NRN1 (neuritin 1)
- FOSL1 (FOS like 1, AP-1 transcription factor subunit)
- ARHGAP22 (Rho GTPase activating protein 22)
- LPAR1 (lysophosphatidic acid receptor 1)
- TM4SF1 (transmembrane 4 L six family member 1)
- AMPD3 (adenosine monophosphate deaminase 3)
- PSMD2 (proteasome 26S subunit ubiquitin receptor, non-ATPase 2)
- SLC16A3 (solute carrier family 16 member 3)
- COXFA4L2 (cytochrome c oxidase hypoxia associated subunit FA4L2)
- LPXN (leupaxin)
- PTHLH (parathyroid hormone like hormone)
- CCND1 (cyclin D1)
- HOXA5 (homeobox A5)
- MAP7 (microtubule associated protein 7)
- CXCL1 (C-X-C motif chemokine ligand 1)
- DUSP6 (dual specificity phosphatase 6)
- SNX10 (sorting nexin 10)
- PRNP (prion protein (Kanno blood group))
- PLK2 (polo like kinase 2)
- SPINK2 (serine peptidase inhibitor Kazal type 2)
- H2BC12 (H2B clustered histone 12)
- PKM (pyruvate kinase M1/2)
- GALNT14 (polypeptide N-acetylgalactosaminyltransferase 14)
- ST3GAL5 (ST3 beta-galactoside alpha-2,3-sialyltransferase 5)
- NETO2 (neuropilin and tolloid like 2)
- RBPJ (recombination signal binding protein for immunoglobulin kappa J region)
- BNIP3 (BCL2 interacting protein 3)
- MYC (MYC proto-oncogene, bHLH transcription factor)
- ANKRD12 (ankyrin repeat domain 12)
- EGR1 (early growth response 1)
- FN1 (fibronectin 1)
- ARL4C (ARF like GTPase 4C)
- BCL11A (BCL11 transcription factor A)
- ST6GAL1 (ST6 beta-galactoside alpha-2,6-sialyltransferase 1)
- VCAN (versican)
- GUCY1A1 (guanylate cyclase 1 soluble subunit alpha 1)
- BNIP3L (BCL2 interacting protein 3 like)
- RESF1 (retroelement silencing factor 1)
- NRIP3 (nuclear receptor interacting protein 3)
